Organism: Homo sapiens
Source: Harmonizome dataset NIBR DRUG-seq U2OS MoA Box Gene Expression Profiles
Set type: drug perturbation
Association: gene-drug perturbation associations by differential expression of gene following drug perturbation
Measurement: gene expression by RNA-seq

Increased expression (161):
EIF4EBP1, PHGDH, LARP6, ATF4, DDIT4, SLC1A5, TRIB3, ASS1, KLHDC7B, PYCR1, SLC3A2, UPP1, BLVRB, FTH1, RPS18, RPL37, UCHL1, HAX1, ERP29, ECI1, MDK, EIF1, NUPR1, RPL19, MRPL13,
PCK2, CHAC1, RPL15, SERF2, HDAC5, EEF1D, RPS19, HCFC1R1, SLC48A1, MZT2B, RACK1, PSPH, CEBPB, FKBP9, STX10, RPLP1, MTHFD2, FTL, C12orf57, RBCK1, CCND2, CSRP1, TSPO, TAGLN, LONP1,
RPL38, RPS2, RNF187, RPL28, TRIM16, SQSTM1, GPX4, SFTPA2, SLC1A4, CSNK2B, RPL3, COX6A1, RPL4, GPT2, HINT2, PRDX5, NOP53, SERP1, GDAP1L1, GSTP1, SHMT2, RPLP0, ATP5MC2, PTPRN, MYL9,
SUN3, TMEM255B, MZT2A, SESN2, RPL36, FGF21, AVPI1, TSEN15, BEST1, PXMP2, SMDT1, DDIT3, ID1, RPL18A, MRC2, INHBE, EIF3K, NQO1, ECH1, GRHPR, RPL12, RDH12, KCNG1, SLC38A10, COX4I1,
NNMT, SLC7A5, SMPDL3B, RPS10, RPL7A, FCER2, GRN, SLC6A9, NDUFAF3, ACTG2, DDOST, RPL13A, PFDN5, PGLS, PXDNL, CSTA, ERGIC3, RPSA, KRT81, SSC4D, LY6E, DHRS3, RPS16, PPP1R35, FAHD2B,
CHLSN, JDP2, TMEM219, ABHD4, RPL29, RPLP2, BBC3, SNRPD2, CLMB, SNRPN, NDRG1, MCRIP1, SLC7A11, TMSB10, SLC2A4RG, RPL8, JTB, NENF, ID3, PRDX2, UBE2L6, CTSD, CLU, BCAS4, C7orf57,
DDX49, LGALS3BP, ETHE1, PCOLCE, XBP1, BCAT1, LAMTOR2, RPS3, TXNRD1, ALOX5, ISG15

Decreased expression (122):
TGM2, TGFBI, SDF2L1, REXO2, RRM2, TPI1, JPT1, KRT75, TUBB4B, MRPL14, MTCH1, RBM3, GLS2, MAGED1, ATOX1, HSP90AB1, HRNR, PDXK, CAMK2N1, MYEOV, PTMA, HNRNPDL, DHRS2, TPM1, EZR,
LAYN, CSE1L, DDX3X, HNRNPC, PMEPA1, CALM2, CAV1, MRPS34, VCP, PSMD2, CPA4, DCBLD2, CALR, DNAJC5, CLDN4, RNPS1, TFDP1, TUBB, KRT15, WNT11, LDHA, HSPA8, BIRC5, IER3, PRDX1,
SYTL3, POLR2H, BABAM2, UBE2C, NF2, DNAJB1, NDUFAF8, XRCC6, TUBA1B, CENPX, HNRNPAB, CDA, CNN3, MTFP1, TUBA1C, SPTB, CCBE1, NOL12, ANXA2, HNRNPD, ATP5MC1, FAM120B, HSPA1A, SMG9, BMP4,
YWHAQ, L1CAM, KPNB1, KCNN4, EFTUD2, POLR3K, WNT5B, F2R, MAB21L4, SRSF2, ARL4C, MCM3, FEN1, S100A2, RAB34, PKM, EIF4E2, RAN, FOXD1, MAPK1IP1L, MRPL20, SAFB, HSP90AA1, HAPLN3, RNF138,
CXCL14, UBE2V2, SUMO2, CNOT9, EIF3B, LOC112694756, ENO1, MANF, RRP7A, GPRC5A, ELAVL1, TMEM97, COTL1, POLA2, ZNF226, GRWD1, DCTPP1, CHEK1, ABHD5, CLTC, HNRNPA2B1, MRFAP1

Set: BE-81-QL64_1uM
Dose=1uM, Ponatinib, Inhibitors of Signal Transduction Pathways;Bcr-Abl Kinase Inhibitors targeting ABL1, ABL2, BCR (Novartis, 24826799)
Link: https://pubchem.ncbi.nlm.nih.gov/compound/24826799
